BRD-K36354764_-666_A375_6.0_h_10.0_um
Homo sapiens, Harmonizome dataset LINCS L1000 CMAP Signatures of Differentially Expressed Genes for Small Molecules

Set type: small molecule perturbation
Association: gene-small molecule associations by differential expression of gene following small molecule perturbation
Measurement: gene expression by L1000 assay

Increased expression (40):
1060P11.3, ADAM10, AKR1C1, ANXA4, ARHGEF2, BTG2, C6orf62, CA2, CBS, CFB, CHI3L1, EFEMP1, ENC1, EPAS1, FTH1, GPX2, HMOX1, HSPA6, HSPH1, IGFBP6, ISLR, JCHAIN, KCNJ2, KIF14, LIMCH1,
MAFB, MMP1, MMP3, NAMPT, NQO1, OSBPL3, PAPSS2, PIR, PLA2G2A, S100A8, S100A9, SLC7A11, TFPI, TXNRD1, UCHL1

Decreased expression (25):
- ACTN1 (actinin alpha 1)
- ARL6IP5 (ARF like GTPase 6 interacting protein 5)
- CCNA2 (cyclin A2)
- CCND1 (cyclin D1)
- CHGB (chromogranin B)
- CRISP3 (cysteine rich secretory protein 3)
- CYTL1 (cytokine like 1)
- DPYSL3 (dihydropyrimidinase like 3)
- ESR1 (estrogen receptor 1)
- GNAS (GNAS complex locus)
- GRIA2 (glutamate ionotropic receptor AMPA type subunit 2)
- H4C3 (H4 clustered histone 3)
- IER3 (immediate early response 3)
- IGFBP3 (insulin like growth factor binding protein 3)
- IGFBP5 (insulin like growth factor binding protein 5)
- KRT7 (keratin 7)
- MARCKS (myristoylated alanine rich protein kinase C substrate)
- MYBL1 (MYB proto-oncogene like 1)
- PEG10 (paternally expressed 10)
- RRS1 (regulator of ribosome synthesis 1)
- RUNX3 (RUNX family transcription factor 3)
- TACSTD2 (tumor associated calcium signal transducer 2)
- TFF1 (trefoil factor 1)
- TIPARP (TCDD inducible poly(ADP-ribose) polymerase)
- TNC (tenascin C)
